Organism: Homo sapiens
Source: Enrichr library Proteomics Drug Atlas 2023
Set type: proteins whose abundance changes after treatment with a compound
Resource: https://www.nature.com/articles/s41587-022-01539-0

Up-regulated or higher (146):
- ENDOV (endonuclease V)
- SLC37A1 (solute carrier family 37 member 1)
- DHRS1 (dehydrogenase/reductase 1)
- HSPA12B (heat shock protein family A (Hsp70) member 12B)
- MT2A (metallothionein 2A)
- C4BPA (complement component 4 binding protein alpha)
- FDFT1 (farnesyl-diphosphate farnesyltransferase 1)
- NQO1 (NAD(P)H quinone dehydrogenase 1)
- FBXO9 (F-box protein 9)
- TMEM63A (transmembrane protein 63A)
- SLC25A36 (solute carrier family 25 member 36)
- H1-5 (H1.5 linker histone, cluster member)
- ACSL4 (acyl-CoA synthetase long chain family member 4)
- LIPH (lipase H)
- TAX1BP1 (Tax1 binding protein 1)
- CYP24A1 (cytochrome P450 family 24 subfamily A member 1)
- TPST2 (tyrosylprotein sulfotransferase 2)
- DHCR7 (7-dehydrocholesterol reductase)
- LMBRD1 (LMBR1 domain containing 1)
- RPS19 (ribosomal protein S19)
- RPL27 (ribosomal protein L27)
- RFFL (ring finger and FYVE like domain containing E3 ubiquitin protein ligase)
- ADGRE2 (adhesion G protein-coupled receptor E2)
- ASAP3 (ArfGAP with SH3 domain, ankyrin repeat and PH domain 3)
- IDI1 (isopentenyl-diphosphate delta isomerase 1)
- TSC22D2 (TSC22 domain family member 2)
- ZNF397 (zinc finger protein 397)
- HMGCS1 (3-hydroxy-3-methylglutaryl-CoA synthase 1)
- GGACT (gamma-glutamylamine cyclotransferase)
- CLN3 (CLN3 lysosomal/endosomal transmembrane protein, battenin)
- TINAGL1 (tubulointerstitial nephritis antigen like 1)
- SLC39A4 (solute carrier family 39 member 4)
- PLEKHA7 (pleckstrin homology domain containing A7)
- BRD10 (bromodomain containing 10)
- TTC17 (tetratricopeptide repeat domain 17)
- GLT8D1 (glycosyltransferase 8 domain containing 1)
- RPL18A (ribosomal protein L18a)
- FGFBP1 (fibroblast growth factor binding protein 1)
- FRMPD1 (FERM and PDZ domain containing 1)
- COQ4 (coenzyme Q4)
- MSMO1 (methylsterol monooxygenase 1)
- HSD17B7 (hydroxysteroid 17-beta dehydrogenase 7)
- BCL3 (BCL3 transcription coactivator)
- NBR1 (NBR1 autophagy cargo receptor)
- CDK14 (cyclin dependent kinase 14)
- LIPA (lipase A, lysosomal acid type)
- UBA6 (ubiquitin like modifier activating enzyme 6)
- MAP3K2 (mitogen-activated protein kinase kinase kinase 2)
- FADS1 (fatty acid desaturase 1)
- SC5D (sterol-C5-desaturase)
- ATP9A (ATPase phospholipid transporting 9A)
- KMT2B (lysine methyltransferase 2B)
- SRSF3 (serine and arginine rich splicing factor 3)
- CASP10 (caspase 10)
- HMGCR (3-hydroxy-3-methylglutaryl-CoA reductase)
- TM7SF2 (transmembrane 7 superfamily member 2)
- BAG1 (BAG cochaperone 1)
- INPP5J (inositol polyphosphate-5-phosphatase J)
- SASH1 (SAM and SH3 domain containing 1)
- EPOP (elongin BC and polycomb repressive complex 2 associated protein)
- NDFIP1 (Nedd4 family interacting protein 1)
- ENTPD4 (ectonucleoside triphosphate diphosphohydrolase 4)
- ELF3 (E74 like ETS transcription factor 3)
- FBXL20 (F-box and leucine rich repeat protein 20)
- SRR (serine racemase)
- ITM2C (integral membrane protein 2C)
- TUBA1A (tubulin alpha 1a)
- TJP3 (tight junction protein 3)
- TTLL4 (tubulin tyrosine ligase like 4)
- WIPI1 (WD repeat domain, phosphoinositide interacting 1)
- CTSB (cathepsin B)
- CALCOCO2 (calcium binding and coiled-coil domain 2)
- DHRS2 (dehydrogenase/reductase 2)
- TRPM4 (transient receptor potential cation channel subfamily M member 4)
- HYKK (hydroxylysine kinase)
- PDCD4 (programmed cell death 4)
- SPRED2 (sprouty related EVH1 domain containing 2)
- TM7SF3 (transmembrane 7 superfamily member 3)
- MMP15 (matrix metallopeptidase 15)
- SQSTM1 (sequestosome 1)
- TMT1A (thiol methyltransferase 1A)
- PRKX (protein kinase cAMP-dependent X-linked catalytic subunit)
- AHI1 (Abelson helper integration site 1)
- CYBA (cytochrome b-245 alpha chain)
- PGBD2 (piggyBac transposable element derived 2)
- TMEM51 (transmembrane protein 51)
- PBX3 (PBX homeobox 3)
- SQLE (squalene epoxidase)
- WNT16 (Wnt family member 16)
- BRD9 (bromodomain containing 9)
- ALDOC (aldolase, fructose-bisphosphate C)
- TMEM59 (transmembrane protein 59)
- TTLL5 (tubulin tyrosine ligase like 5)
- MLLT6 (MLLT6, PHD finger containing)
- LSS (lanosterol synthase)
- MFGE8 (milk fat globule EGF and factor V/VIII domain containing)
- TESK1 (testis associated actin remodelling kinase 1)
- MLXIPL (MLX interacting protein like)
- HEXD (hexosaminidase D)
- LTBP3 (latent transforming growth factor beta binding protein 3)
- FTL (ferritin light chain)
- LPIN1 (lipin 1)
- PKM (pyruvate kinase M1/2)
- RTN2 (reticulon 2)
- PLEKHH1 (pleckstrin homology, MyTH4 and FERM domain containing H1)
- HAS3 (hyaluronan synthase 3)
- H1-2 (H1.2 linker histone, cluster member)
- MT1X (metallothionein 1X)
- PLEKHM2 (pleckstrin homology and RUN domain containing M2)
- TMEM135 (transmembrane protein 135)
- RPP25 (ribonuclease P/MRP subunit p25)
- OLFM2 (olfactomedin 2)
- CALCOCO1 (calcium binding and coiled-coil domain 1)
- CNTNAP3 (contactin associated protein family member 3)
- PALB2 (partner and localizer of BRCA2)
- GAPDHS (glyceraldehyde-3-phosphate dehydrogenase, spermatogenic)
- ALDH3B1 (aldehyde dehydrogenase 3 family member B1)
- ZNF532 (zinc finger protein 532)
- ZMAT5 (zinc finger matrin-type 5)
- GRK5 (G protein-coupled receptor kinase 5)
- VAV1 (vav guanine nucleotide exchange factor 1)
- PTGES (prostaglandin E synthase)
- TRIM2 (tripartite motif containing 2)
- FBXL17 (F-box and leucine rich repeat protein 17)
- SCD (stearoyl-CoA desaturase)
- MMAB (metabolism of cobalamin associated B)
- ADAMTS7 (ADAM metallopeptidase with thrombospondin type 1 motif 7)
- NCOA4 (nuclear receptor coactivator 4)
- FBXL16 (F-box and leucine rich repeat protein 16)
- PCSK9 (proprotein convertase subtilisin/kexin type 9)
- RPL3L (ribosomal protein L3 like)
- SHKBP1 (SH3KBP1 binding protein 1)
- ATG2A (autophagy related 2A)
- BHLHE40 (basic helix-loop-helix family member e40)
- MAP1LC3B2 (microtubule associated protein 1 light chain 3 beta 2)
- APOL2 (apolipoprotein L2)
- RGN (regucalcin)
- CYP51A1 (cytochrome P450 family 51 subfamily A member 1)
- MVK (mevalonate kinase)
- H4C1 (H4 clustered histone 1)
- SYTL1 (synaptotagmin like 1)
- MTMR4 (myotubularin related protein 4)
- PTTG1IP (PTTG1 interacting protein)
- NISCH (nischarin)
- LMO4 (LIM domain only 4)
- OAF (out at first homolog)

Down-regulated or lower (143):
ZDHHC18 NEU1 ZNF724 CACHD1 ABCA2 SLC10A4 AXL CDCA2 ITGA6 PPFIBP1 ZNF430 CDC42EP1 SUSD2 CLIC6 PTPN14 B2M ECE1 CDC20 LZTS1 PLK1 ATF7 FAM241A BAIAP2 USE1 EREG
PIGA GOLGA5 CDKN3 GPAM MICAL2 TMOD2 SEMA7A RNF19A SESN2 CCDC138 SEZ6L2 EEF2KMT SGSH SIRPA SMPD4 KLF2 SLC1A3 PIP4P2 BET1L HBA1 MOSPD1 TRIB3 LCP1 PDZD11 GSE1
RTN4RL2 KCTD5 SPINT1 ARHGEF28 RAB5IF ARID5B RHOD FGFR1 SYNGAP1 SLC45A1 PDP2 CCND3 TSPAN31 SLC6A6 NEK3 KIAA0586 SYN2 VSIR SCLT1 F8 PLIN2 CLTB RFX2 TRIM14 SHQ1
SORL1 CD59 SEMA4C ITGA5 FGFR1OP2 FGG AZGP1 AKT1S1 LYST PREB ADM STC2 ZNF264 ETV3 FDXACB1 ZMYM6 NT5E SLC71A2 PIP DALRD3 CCNA1 JAK2 RFK RELT ZNF548
CEP68 SBSN SELENOW NCKAP5L UBE2S STEAP3 TNIP2 TCHP SH2D5 SEMG1 SERPING1 PROCR ZFPL1 CUX1 KMT5A FAT4 TNFRSF10A ZNF646 SSNA1 PABPC1 BUB1 ZNF714 ANKRD46 TOM1L1 F3
SEC22A TOP2A ULBP3 OSER1 NR2C1 DNAAF2 CEP152 TRIM4 PRSS8 EED VAMP7 TPM2 IFT70B KLHL12 MTERF1 TGFB1 ZRANB1 COL14A1

Set: KU 55933
